Organism: Homo sapiens
Source: Enrichr library LINCS L1000 Chem Pert
Set type: genes differentially expressed after treatment with a drug or compound
Resource: https://clue.io/

Up-regulated or higher (115):
- GMFB (glia maturation factor beta)
- NR0B2 (nuclear receptor subfamily 0 group B member 2)
- RNF34 (ring finger protein 34)
- EZH2 (enhancer of zeste 2 polycomb repressive complex 2 subunit)
- FSD1 (fibronectin type III and SPRY domain containing 1)
- LOC100508797
- ARSD (arylsulfatase D)
- EDEM3 (ER degradation enhancing alpha-mannosidase like protein 3)
- ANP32A (acidic nuclear phosphoprotein 32 family member A)
- NR0B1 (nuclear receptor subfamily 0 group B member 1)
- GMDS (GDP-mannose 4,6-dehydratase)
- ITGB1BP1 (integrin subunit beta 1 binding protein 1)
- CCL19 (C-C motif chemokine ligand 19)
- DYRK2 (dual specificity tyrosine phosphorylation regulated kinase 2)
- NQO2 (N-ribosyldihydronicotinamide:quinone dehydrogenase 2)
- DMWD (DM1 locus, WD repeat containing)
- DERA (deoxyribose-phosphate aldolase)
- C11orf71 (chromosome 11 open reading frame 71)
- CYP51A1 (cytochrome P450 family 51 subfamily A member 1)
- C1orf116 (chromosome 1 open reading frame 116)
- EI24 (EI24 autophagy associated transmembrane protein)
- ARHGAP28 (Rho GTPase activating protein 28)
- FAM193B (family with sequence similarity 193 member B)
- ST8SIA2 (ST8 alpha-N-acetyl-neuraminide alpha-2,8-sialyltransferase 2)
- DISC1 (DISC1 scaffold protein)
- WWC2 (WW and C2 domain containing 2)
- P4HA2 (prolyl 4-hydroxylase subunit alpha 2)
- WASHC3 (WASH complex subunit 3)
- NSDHL (NAD(P) dependent 3-beta-hydroxysteroid dehydrogenase NSDHL)
- TAF1A (TATA-box binding protein associated factor, RNA polymerase I subunit A)
- CCKBR (cholecystokinin B receptor)
- ADRA1A (adrenoceptor alpha 1A)
- TFCP2 (transcription factor CP2)
- DTNA (dystrobrevin alpha)
- EPOR (erythropoietin receptor)
- BCL7C (BAF chromatin remodeling complex subunit BCL7C)
- BHLHE40 (basic helix-loop-helix family member e40)
- APOE (apolipoprotein E)
- RELB (RELB proto-oncogene, NF-kB subunit)
- TMEM106C (transmembrane protein 106C)
- FOXO1 (forkhead box O1)
- APBA1 (amyloid beta precursor protein binding family A member 1)
- CHD8 (chromodomain helicase DNA binding protein 8)
- PTK2B (protein tyrosine kinase 2 beta)
- PAGR1 (PAXIP1 associated glutamate rich protein 1)
- BRCA1 (BRCA1 DNA repair associated)
- ELF5 (E74 like ETS transcription factor 5)
- ITGB2 (integrin subunit beta 2)
- HAVCR1 (hepatitis A virus cellular receptor 1)
- CENPS (centromere protein S)
- CTBP2 (C-terminal binding protein 2)
- ARL6IP4 (ARF like GTPase 6 interacting protein 4)
- FBXO9 (F-box protein 9)
- IL16 (interleukin 16)
- PUS7L (pseudouridine synthase 7 like)
- DKFZP434C153
- ATP6V0A2 (ATPase H+ transporting V0 subunit a2)
- LONP2 (lon peptidase 2, peroxisomal)
- IGHM (immunoglobulin heavy constant mu)
- INKA2 (inka box actin regulator 2)
- CEP104 (centrosomal protein 104)
- PPP1R14B (protein phosphatase 1 regulatory inhibitor subunit 14B)
- AKR1B1 (aldo-keto reductase family 1 member B)
- ARIH2 (ariadne RBR E3 ubiquitin protein ligase 2)
- GRM2 (glutamate metabotropic receptor 2)
- LIMCH1 (LIM and calponin homology domains 1)
- LMX1B (LIM homeobox transcription factor 1 beta)
- ALDH7A1 (aldehyde dehydrogenase 7 family member A1)
- HNRNPH2 (heterogeneous nuclear ribonucleoprotein H2)
- CCND2 (cyclin D2)
- TCERG1 (transcription elongation regulator 1)
- SZRD1 (SUZ RNA binding domain containing 1)
- GPR22 (G protein-coupled receptor 22)
- ARHGEF10 (Rho guanine nucleotide exchange factor 10)
- AGER (advanced glycosylation end-product specific receptor)
- ZNF493 (zinc finger protein 493)
- HUS1 (HUS1 checkpoint clamp component)
- UBE2C (ubiquitin conjugating enzyme E2 C)
- ACTL7A (actin like 7A)
- KBTBD2 (kelch repeat and BTB domain containing 2)
- HEMK1 (HemK methyltransferase 1, mitochondrial release factors N(5)-glutamine)
- HNRNPAB (heterogeneous nuclear ribonucleoprotein A/B)
- ITGA2B (integrin subunit alpha 2b)
- FOXC2 (forkhead box C2)
- HOMER2 (homer scaffold protein 2)
- BMP10 (bone morphogenetic protein 10)
- TBXA2R (thromboxane A2 receptor)
- MIIP (migration and invasion inhibitory protein)
- ATXN2L (ataxin 2 like)
- RBFOX1 (RNA binding fox-1 homolog 1)
- CACNG4 (calcium voltage-gated channel auxiliary subunit gamma 4)
- ERG (ETS transcription factor ERG)
- DGCR11 (DiGeorge syndrome critical region gene 11)
- ATP1B1 (ATPase Na+/K+ transporting subunit beta 1)
- CLDN15 (claudin 15)
- INVS (inversin)
- CYLD (CYLD lysine 63 deubiquitinase)
- YME1L1 (YME1 like 1 ATPase)
- CCDC30 (coiled-coil domain containing 30)
- DDX31 (DEAD-box helicase 31)
- RAB2A (RAB2A, member RAS oncogene family)
- SLC14A2 (solute carrier family 14 member 2)
- CAPN10 (calpain 10)
- EPS15 (epidermal growth factor receptor pathway substrate 15)
- BRD3OS (BRD3 opposite strand)
- RAD50 (RAD50 double strand break repair protein)
- CACNG5 (calcium voltage-gated channel auxiliary subunit gamma 5)
- SMNDC1 (survival motor neuron domain containing 1)
- TAFAZZIN (tafazzin, phospholipid-lysophospholipid transacylase)
- DTNB (dystrobrevin beta)
- GABARAPL1 (GABA type A receptor associated protein like 1)
- ARIH1 (ariadne RBR E3 ubiquitin protein ligase 1)
- ODR4 (odr-4 GPCR localization factor homolog)
- UGCG (UDP-glucose ceramide glucosyltransferase)
- H2BC4 (H2B clustered histone 4)

Down-regulated or lower (151):
CD33, PEBP1, ADD3, NPRL3, CNOT3, SPRING1, BLK, CCNI, CLN3, AQP4, TMEM259, KCNN2, HEXB, ERGIC3, APOC4, ZNHIT3, IL22RA1, CNOT8, DLD, CYLD, LSR, ZNHIT6, ASPH, HFE, LONRF3,
ADRB3, BTF3, BCL10, SKP1, ZNF79, PSMG1, ZWILCH, ASAP3, TMEM97, WIPI1, GAPDH, IGF1R, GHRHR, AKTIP, CLIC4, COL4A6, ACO2, CNPPD1, NRXN2, KCNA6, CSNK2A1, ABHD5, DUSP3, BEX4, ETF1,
CYP1A1, POU4F3, CASKIN2, BRIX1, BFAR, BIRC3, BRCA2, IQGAP1, ACTB, HSPB1, PRR5, YME1L1, ARHGEF7, B4GALT2, ASGR2, AICDA, FBXW4P1, CEACAM5, ZNHIT2, CSPG4, JAG1, ATP5MG, NR2E1, EGFR, P3H2,
ARTN, CPS1, FBXW10B, ATN1, HBB, TSPAN3, ADH5, CES3, GPLD1, ZNF132, TWF2, MYL9, ASF1B, ZNF783, GRM4, NENF, CCNL2, TDRD3, BNC1, ARID4B, RETREG2, SNHG20, NDUFS3, CMKLR1, SUGCT,
HAX1, TM9SF3, ACRV1, ZSCAN18, WASF3, CEP97, CALCRL, CALM1, ATXN7L1, AKR1C1, FAM53B, PRSS23, CLEC7A, MELK, NMT1, CHIC2, IFNA14, NUP188, GCAT, POU4F2, CASP1, GGA2, APPBP2, KCNAB1, LYRM1,
CIAO1, CALY, ADI1, EBP, ARHGAP33, DCK, ADCY2, STAMBP, CD69, CDS2, ARMC6, ATXN3, DPF2, CTRB2, PSME2, RADX, CLTC, ZNF586, RPL23AP7, TP53BP1, MED13L, LRRC41, FASTKD1, FOXO3, TOPBP1,
NOP14-AS1

Gene set: CPC006 A375 24H-BRD-K37865504-10.0
